# CPC011 VCAP 24H-oxiconazole-10.0

Organism: Homo sapiens
Source: Enrichr library LINCS L1000 Chem Pert
Set type: genes differentially expressed after treatment with a drug or compound
Resource: https://clue.io/

Up-regulated or higher (74):
- APBA1 (amyloid beta precursor protein binding family A member 1)
- ATG12 (autophagy related 12)
- RAB27A (RAB27A, member RAS oncogene family)
- COQ8A (coenzyme Q8A)
- MBNL2 (muscleblind like splicing regulator 2)
- CCNF (cyclin F)
- CDK10 (cyclin dependent kinase 10)
- MPC2 (mitochondrial pyruvate carrier 2)
- GRN (granulin precursor)
- EDEM3 (ER degradation enhancing alpha-mannosidase like protein 3)
- CCDC25 (coiled-coil domain containing 25)
- ASAH1 (N-acylsphingosine amidohydrolase 1)
- LYRM1 (LYR motif containing 1)
- CCHCR1 (coiled-coil alpha-helical rod protein 1)
- HGD (homogentisate 1,2-dioxygenase)
- CALM1 (calmodulin 1)
- REEP5 (receptor accessory protein 5)
- CDHR1 (cadherin related family member 1)
- AGFG2 (ArfGAP with FG repeats 2)
- LOXL1 (lysyl oxidase like 1)
- NALF2 (NALCN channel auxiliary factor 2)
- ECEL1 (endothelin converting enzyme like 1)
- AMT (aminomethyltransferase)
- AMZ2 (archaelysin family metallopeptidase 2)
- CELSR3 (cadherin EGF LAG seven-pass G-type receptor 3)
- EP300 (EP300 lysine acetyltransferase)
- CDKN2D (cyclin dependent kinase inhibitor 2D)
- TBC1D31 (TBC1 domain family member 31)
- ANKRD12 (ankyrin repeat domain 12)
- BNC2 (basonuclin zinc finger protein 2)
- AKT1 (AKT serine/threonine kinase 1)
- RNMT (RNA guanine-7 methyltransferase)
- LINC00588 (long independently transcribed non-coding RNA 588)
- TMEM258 (transmembrane protein 258)
- CCR3 (C-C motif chemokine receptor 3)
- SCCPDH (saccharopine dehydrogenase (putative))
- PTK2B (protein tyrosine kinase 2 beta)
- STK25 (serine/threonine kinase 25)
- HCG4B (HLA complex group 4B)
- CLN3 (CLN3 lysosomal/endosomal transmembrane protein, battenin)
- PPP1R17 (protein phosphatase 1 regulatory subunit 17)
- DENR (density regulated re-initiation and release factor)
- CGREF1 (cell growth regulator with EF-hand domain 1)
- GPHN (gephyrin)
- CEP97 (centrosomal protein 97)
- CD81 (CD81 molecule)
- HDGFL3 (HDGF like 3)
- RGS2 (regulator of G protein signaling 2)
- DERA (deoxyribose-phosphate aldolase)
- SMC1A (structural maintenance of chromosomes 1A)
- CANT1 (calcium activated nucleotidase 1)
- BTG3 (BTG anti-proliferation factor 3)
- CBLL1 (Cbl proto-oncogene like 1)
- BLK (BLK proto-oncogene, Src family tyrosine kinase)
- ALDOB (aldolase, fructose-bisphosphate B)
- FN1 (fibronectin 1)
- CACFD1 (calcium channel flower domain containing 1)
- MYLK (myosin light chain kinase)
- ARHGEF2 (Rho/Rac guanine nucleotide exchange factor 2)
- CRB1 (crumbs cell polarity complex component 1)
- B3GALT1 (beta-1,3-galactosyltransferase 1)
- EIF3A (eukaryotic translation initiation factor 3 subunit A)
- BTN3A3 (butyrophilin subfamily 3 member A3)
- SOCS2 (suppressor of cytokine signaling 2)
- C1orf35 (chromosome 1 open reading frame 35)
- ERGIC3 (ERGIC and golgi 3)
- FBXO24 (F-box protein 24)
- CAPRIN1 (cell cycle associated protein 1)
- ABCC3 (ATP binding cassette subfamily C member 3)
- GAPDH (glyceraldehyde-3-phosphate dehydrogenase)
- SPACA9 (sperm acrosome associated 9)
- C6orf62 (chromosome 6 open reading frame 62)
- ATG13 (autophagy related 13)
- SYNGR3 (synaptogyrin 3)

Down-regulated or lower (52):
ACTR5, ADAR, ADGRA2, ADGRE3, ALOX12, ALOX12B, AMD1, ANKHD1, ANKRD12, APOA1, ARL1, ATXN2L, BCL6, C7, CACYBP, CD84, CDC16, CDC40, CHMP6, CHRNA4, CNOT2, CNOT4, CXCR5, DDOST, DNMT1,
EED, EIF4EBP1, FOLH1, FXYD3, GMFB, GNPAT, GPX7, GUCY1A2, H2AC4, H2AC6, HSPG2, IKBKE, IL1B, ITCH, KCNJ12, LAGE3, MBTPS1, ME2, NIPSNAP1, NPAS2, NPHS1, NR2E3, PAFAH1B3, PTPRC, TBC1D1,
TIMM9, TRAM2
